Organism: Homo sapiens
Source: BioGRID ORCS
Library: Bassik Human CRISPR Knockout Library (CRISPRn, knockout, Cas9)
Format: Pool, positive and negative selection
Genes scored: 20631
Analysis: CasTLE
Hit criterion: Score.1 (CasTLE Score) > 19.3
Study: Kramer NJ (2018), PMID 29507424

Hits (386):
KCNK5, CREBBP, CBFB, RHOA, PITPNB, ATP1B3, KDM6A, NPEPPS, RIC8A, RUNX1, MMD, KMT2D, CUL5, TMEM161B, ENSG00000269279, PGGT1B, PIP4K2A, TSC2, PCGF1, NONO, ARF1, FASN, ARIH2, ATP1A1, SLC38A5,
DNTTIP1, GNA13, ENSG00000264187, SLC4A7, TMX2-CTNND1, ENSG00000174093, BRD1, PSMA1, IGF2BP1, S1PR2, MGAT1, MEN1, SPEN, DIAPH1, PSMD3, NCOA6, NDRG3, TSC1, WDR20, PSMD12, SIN3A, RREB1, NUDT4, IP6K1, ZFR,
ANP32B, MYLIP, RAB40C, CDYL, EPG5, MEX3B, ASXL1, PSMD11, TMX2, TCF3, ALG3, CTBP1, LDLR, EZH2, RNF7, ZC3H10, EPC2, FLCN, BRD2, CANX, ENSG00000256206, PDHA1, PSMC4, PSMC2, SETD1B,
PSENEN, ENSG00000132142, DDX3X, MBNL1, BAZ1A, NANS, BHLHE40, EPN1, GPX4, LIN28B, SINHCAF, MGA, POLE3, ENSG00000188223, DNMT1, SLC12A7, MYO9B, RSF1, KMT2A, CNOT2, PSIP1, TRIM71, WDR81, SLC35F2, KCTD10,
TBC1D24, PSMD7, LRRC8A, PDCD10, WDR91, ANKRD52, PSMC5, CHD7, UBE2F, DPM1, IVNS1ABP, GOLGA7, ING5, ARF6, LDLRAP1, CCAR1, SEC63, RCE1, TAF4, GANAB, IPPK, GPAT4, CSNK2A1, HNRNPDL, MTF1,
TFPT, AC025283.2, PLAGL2, PSMA3, NUMB, AKIRIN1, ENSG00000271949, EED, SLC30A1, NAA60, ZNF217, SLC12A4, HMGB1, PRKCSH, ANKRD11, PSMB6, ANP32A, EMC6, SLC35A2, RAB7A, USP32, CHMP7, PRAME, ARID3A, TSN,
LRSAM1, EMC2, EMC3, SREK1, ZNF668, PSMD2, ALG12, EPC1, CSNK2B, UBE2F-SCLY, VPS11, ICMT, LRRC8C, EP400, GRK6, AGO2, AMD1, ARL15, PSMB7, PIGF, EHMT1, AHCYL1, ZFAND6, LRRC57, CHD8,
AK2, PSMD14, PIP5K1A, FLOT2, RC3H1, MOGS, USP7, LRRC8B, DNAJC24, ZEB2, RBPJ, VAPA, RALY, IPO11, RYBP, MRGBP, OXSR1, BRMS1, SNX27, EIF1, XPNPEP1, USP12, ZMYM3, VPS37A, KDM2A,
DCTD, UPF1, CCDC22, PIGO, ENSG00000260272, TMED2, SLC25A19, LEPROTL1, AHCYL2, SAR1A, BRWD3, PDS5B, SUMO2, BMI1, NUTM2G, TSR3, STK35, PDCL, UBP1, ZNF281, NUDT3, TM9SF4, ACTR1A, FLOT1, VPS16,
RERE, SENP1, USP24, CLPP, UBE2A, SNAP23, CHP1, LY6G5B, KAT6A, CCDC71L, NAA38, REST, MBTD1, WDR48, SURF4, GOSR2, WSB1, DEK, GSS, NXT1, CWC27, FBXO42, DR1, HERC2, PCIF1,
PIGL, URB1-DT, FAM91A1, TGIF2-RAB5IF, PIAS1, CEP43, ELOC, CTSK, FANCI, PRKAA1, SPTSSA, COMT, KIAA1755, HDAC8, PSMF1, PQBP1, RAB5IF, SEC62, OGT, LDAF1, AL136172.1, CSTF2, YKT6, AGPAT5, EFR3A,
CDC50A, SGMS1, EMC8, PSMD1, RAB1B, ENSG00000141720, SUZ12, WDR11, RRAGA, XPO6, STAU1, GALE, JADE1, MORC2, ZC3H7A, WIZ, PSMA5, ZBTB7A, FBXO8, ESM1, DPM2, SMCHD1, LINC00908, PRKAB1, NR2F2,
BCL2L2-PABPN1, ARRDC3, ZNF687, PCDHB17P, TTC4, SMURF1, TMEM50A, IGLV8-61, NAA40, DCPS, G3BP1, POLA1, ZNF609, SLC17A5, SPINT1, UBA2, POLR3K, MAP2K1, CPNE1, SYCE1, BRD8, TMED10, PSMA4, CGB1, MAPKAPK5,
PBX2, CBFA2T3, VPS45, CGB8, CCZ1, KAT2A, MPHOSPH10, NAA35, RBPJL, IFI27L2, THSD7B, ASB3, GTPBP4, CMTM4, P4HB, EPB41L1, NPIPB6, GRPEL1, COA5, FRG2C, SPATA2, UTY, SLC4A11, VPS18, EXOC7,
LAP3, ZBTB35, NELFCD, TRAJ40, UBE2E1, STX4, OR52A1, UBAP2L, PDHB, RER1, WDR73, RPS10-NUDT3, EIF2AK4, SLC9B1P1, CHRDL1, TGIF2, DIP2A, PKN1, CGB5, SEPTIN5, HSPA4, CSNK1G2, PPP6R1, FDFT1, ELF1,
SF3B4, SS18, SAP30BP, OTUD5, GABBR1, IKZF1, TMEM217, SYMPK, SREBF1, VTA1, DHX15

Screen: Response to dipeptide-repeat proteins in K-562, glycine–arginine (GR) dipeptide-repeat (DPR) protein 10.0 µM
KO of hit genes has either a protective (positive effect score) or sensitizing (negative effect score) effect on cells in the presence of glycine-arginine (GR) dipeptide repeats derived from C9ORF72 expansion
Cells: K-562 (Chronic Myeloid Leukemia Cell Line)
Setup: Toxin Exposure, 3 Weeks, glycine–arginine (GR) dipeptide-repeat (DPR) protein 10.0 µM
Phenotype: cell proliferation
